# CPC020 PC3 6H-BRD-K81514393-10.0

Organism: Homo sapiens
Source: Enrichr library LINCS L1000 Chem Pert
Set type: genes differentially expressed after treatment with a drug or compound
Resource: https://clue.io/

Up-regulated or higher (27):
AAGAB, ABL1, ADH5, ANGPT2, AOX1, APOE, ARHGAP28, ASPN, ATRAID, BATF, CA12, CBFA2T2, CCL11, CEP83, CHRDL1, CLPX, DLGAP4, DSG2, GNB5, MAP2K2, MEAK7, MEIS3P1, MTMR7, NAXD, NBR1,
NOTCH1, POLD4

Down-regulated or lower (20):
- PGRMC1 (progesterone receptor membrane component 1)
- ZNF862 (zinc finger protein 862)
- KAZALD1 (Kazal type serine peptidase inhibitor domain 1)
- ECD (ecdysoneless cell cycle regulator)
- AAK1 (AP2 associated kinase 1)
- SNTB2 (syntrophin beta 2)
- CAPN6 (calpain 6)
- LRRC15 (leucine rich repeat containing 15)
- CDC42 (cell division cycle 42)
- BCL7A (BAF chromatin remodeling complex subunit BCL7A)
- ARHGAP35 (Rho GTPase activating protein 35)
- DNTTIP2 (deoxynucleotidyltransferase terminal interacting protein 2)
- CDC42BPA (CDC42 binding protein kinase alpha)
- KCNA10 (potassium voltage-gated channel subfamily A member 10)
- PIK3R3 (phosphoinositide-3-kinase regulatory subunit 3)
- NPAS2 (neuronal PAS domain protein 2)
- EIF4B (eukaryotic translation initiation factor 4B)
- TADA3 (transcriptional adaptor 3)
- SEC61A2 (SEC61 translocon subunit alpha 2)
- ABHD5 (abhydrolase domain containing 5, lysophosphatidic acid acyltransferase)
